Organism: Mus musculus
Source: Enrichr library RNAseq Automatic GEO Signatures Mouse
Set type: genes differentially expressed between conditions of a GEO RNA-seq study

Up-regulated or higher (250):
Acot7, Adap1, Ahnak, Alcam, Anxa2, Ap1s2, Arhgap11a, Arhgap26, Arl4d, Asns, Atf3, Atf6, Atp2b4, Atxn1, Bak1, Batf, Bcl2a1b, Bcl2a1d, Bhlhe40, Cables1, Capn2, Casp1, Casp3, Casp4, Ccdc50,
Ccdc92, Ccl3, Ccl5, Ccng1, Ccr2, Ccr5, Ccr6, Cd28, Cd44, Cd68, Cd69, Cd9, Cdc25b, Cemip2, Chst11, Chsy1, Cobll1, Cphx1, Crtam, Csrnp1, Ctla2a, Ctla2b, Ctla4, Ctnna1, Cxcr3,
Cxcr5, Dapk2, Ddit3, Dennd4a, Dock5, Dusp1, Dusp4, Dusp5, E2f2, Eea1, Ehbp1l1, Emp1, Endod1, Ern1, Esm1, Etv6, Ezh2, Fgl2, Fut8, Gadd45b, Galnt3, Gas7, Gbp3, Gem, Gfod1,
Gimap7, Gna15, Gng2, Gnptab, Gpr183, Gpr55, Gprin3, Gramd1b, Grap, Gsap, Gzmk, Gzmm, H2-Q10, H2ac10, H3c8, Hacd3, Hif1a, Hip1, Hip1r, Hk2, Hopx, Icos, Id2, Ifi211, Ifng,
Igf2r, Igkc, Il12rb2, Il18r1, Il18rap, Il2rb, Incenp, Irak2, Irak3, Irf4, Itga4, Itgad, Itgal, Itgax, Itgb1, Jdp2, Jun, Kcnk5, Kdm6b, Kif15, Kit, Klf6, Klrc1, Klrc2, Klrk1,
Ksr1, Lancl3, Lax1, Lgals1, Lilrb4a, Lmnb1, Lpxn, Lrrk1, Lrrk2, Ly6a, Ly6c2, Map3k8, Mapre2, Mdfic, Mki67, Mt1, Mxd1, Myb, Myo1f, Nab1, Ncald, Nebl, Nek7, Nfil3, Nfkbia,
Nfkbiz, Niban1, Nkg7, Nr4a1, Nr4a2, Nr4a3, Nrp1, Nsd2, Osbpl3, P2ry12, Pcdhgc3, Pdcd1, Pdgfb, Pear1, Pfkp, Pglyrp1, Phlda1, Pik3ap1, Pim1, Plagl1, Plek, Plscr1, Pmaip1, Pola1, Popdc2,
Pou2f2, Pou6f1, Prr13, Ptms, Ptpn13, Ptpn22, Ptpn3, Ptprj, Rab39b, Rab8b, Rap1gap2, Rap2a, Rbbp8, Rbm47, Rel, Rgs1, Ric1, Rilpl2, Rnf216, Rora, Runx2, Ryk, S100a10, S100a11, S100a4,
S100a6, Scd2, Scpep1, Sema7a, Serpinb6b, Setbp1, Sh2d1a, Sh2d2a, Sh3bgrl, Siah2, Sik1, Slamf6, Slamf7, Slc25a24, Slc38a2, Slc3a2, Slc4a7, Slc66a3, Smap1, Xdh, Spock2, Stard10, Stk39, Stx11, Swap70,
Syk, Tacstd2, Tbx21, Tgif1, Tigit, Tjp2, Tnfaip3, Tnfrsf8, Tnfsf8, Tob1, Top2a, Traf1, Tspan31, Ttc39b, Ttc39c, Unc119b, Vmp1, Wfikkn2, Ybx3, Zbtb32, Zc3h12a, Zdhhc2, Zeb2, Zfand2a, Zyx

Down-regulated or lower (250):
Rgcc, Dcaf17, Sh3pxd2a, Dph5, Usp28, Ccdc107, Akt3, Tgfbr3, Cep128, Foxp1, Slc25a23, Trib2, Bcl9, Rflnb, Abtb3, Zbtb20, Galnt6, Tspan32, Nim1k, Ncapd2, Utp20, Nup210l, Gm4631, Arhgap15, Gm15280,
Rftn1, BC100451, Znrf1, Slfn5, Arhgef11, Pacsin1, Clcf1, Irs2, Usp40, Tuba1b, Abhd15, Rapgef6, Nipal1, Stx2, Patz1, Pard6g, Timp2, Slfn10, Tpcn1, Timeless, Ralgps2, Igfbp4, Tgfbr1, Cd2ap, Wls,
Atp1b1, Siah1a, Cad, Plekho1, Smarca2, Syn1, Basp1, Atp8a1, Inpp4b, Scaper, Acvr1b, Sh3bp5, Cep57l1, Zfp354c, Lig3, Brme1, Tet1, Palm3, Gpr34, Matk, Pwp2, Zbtb18, Idh2, Mical3, Ramp1,
Bbs9, Gid4, Wnt5b, Afap1, Gtf2ird1, Gpr146, Ptk2, Med23, Sox4, Adgrl1, Tlr7, Tdo2, She, Pdk1, Emilin1, Rab3ip, Plekha6, Card6, Jakmip1, Ephx1, Itgae, Scmh1, Chst15, Rasgrf2, Dtx1,
Gpatch4, Rcan3, Rarg, Tubb5, Sbsn, G430095P16Rik, Slc16a5, Als2cl, Lrrc75b, Prmt3, Ldlrap1, Cnr2, Dapk1, Cyth3, Prag1, Trio, Gabrb1, Mvb12b, Tmem108, Il6ra, Pakap, Lypd6b, Rgs10, Pou2f1, Mgat4a,
Dag1, Rasa2, Pde4b, Nucb2, N4bp2, Avpr2, Mettl9, St8sia1, Znrf3, Lrp6, Ttc3, Zfp512, Zhx3, Rnf144a, Cxxc5, Slc14a1, Qser1, Tdrkh, Arhgap35, Sorcs2, Jaml, Galnt10, Ttc28, Plekha1, Pcbp3,
Ssbp2, Zdhhc14, Dzip1, Ggt5, Fam241a, Muc6, Rps6ka2, Hdac4, Tet3, Gria3, Ttc27, Abca1, Tdrp, Dock4, Dapl1, Kat6b, Patj, Slc12a7, Sgk3, Tmem74b, Cd55, Cnksr3, Rab6b, Mtss1, Rpl5,
Maml3, Filip1l, Slc49a4, Nfix, Hsdl1, Ptpn14, Ccr9, Slc28a2b, Lef1, Kctd12, Wdr89, Igf1r, Pmepa1, Mdn1, Eya2, Txnrd3, Ifngr2, AW554918, Slc43a2, Amigo2, Ccnd2, Adgrg5, Arrb1, Klf7, Gart,
Peli1, Nop56, Pprc1, Pag1, Rnf130, Smad1, Nr3c1, Rnf122, Sema4b, Fam78a, Dnajb14, Zcwpw1, Ext1, Rcn3, Selenop, Il6st, Mdc1, Chst10, Pdlim4, Tfap4, Nedd4l, Ears2, Arl4c, Gprc5b, Treml2,
Pik3ip1, Gm14391, Rras2, Zfp652, Wnk3, Cnn3, Gm1043, Eng, Rere, Lrig1, Slc6a19, Neurl1a, Prkd3, Ttyh3, Exosc6, St6gal1, Ets2, Insr, Bach2, Dntt, Rundc3b, Bnipl, Mturn, Rapgef4, Lcor

Set: Inhibitory Sustains Precursor Resistant GSE160758 1
Study: GSE160758
